Organism: Homo sapiens
Source: Harmonizome dataset CMAP Signatures of Differentially Expressed Genes for Small Molecules
Set type: small molecule perturbation
Association: gene-small molecule associations by differential expression of gene following small molecule perturbation
Measurement: gene expression by microarray

Increased expression (99):
- ADTRP (androgen dependent TFPI regulating protein)
- AKR1C1 (aldo-keto reductase family 1 member C1)
- ALDOB (aldolase, fructose-bisphosphate B)
- ASAP3 (ArfGAP with SH3 domain, ankyrin repeat and PH domain 3)
- BAIAP3 (BAI1 associated protein 3)
- BCL2L10 (BCL2 like 10)
- BLTP1 (bridge-like lipid transfer protein family member 1)
- BORCS6 (BLOC-1 related complex subunit 6)
- BTBD7 (BTB domain containing 7)
- C4BPA (complement component 4 binding protein alpha)
- CASR (calcium sensing receptor)
- CCN2 (cellular communication network factor 2)
- CDK12 (cyclin dependent kinase 12)
- CLPS (colipase)
- DESI2 (desumoylating isopeptidase 2)
- DNALI1 (dynein axonemal light intermediate chain 1)
- DRD2 (dopamine receptor D2)
- DSC3 (desmocollin 3)
- EGR1 (early growth response 1)
- EGR3 (early growth response 3)
- EHMT1 (euchromatic histone lysine methyltransferase 1)
- ELP6 (elongator acetyltransferase complex subunit 6)
- ERC2-IT1 (ERC2 intronic transcript 1)
- FBLN1 (fibulin 1)
- FCMR (Fc mu receptor)
- FGF5 (fibroblast growth factor 5)
- FRMD1 (FERM domain containing 1)
- FRMD4B (FERM domain containing 4B)
- GABRR2 (gamma-aminobutyric acid type A receptor subunit rho2)
- GLS (glutaminase)
- GPR161 (G protein-coupled receptor 161)
- H4C1 (H4 clustered histone 1)
- HLA-DQB1 (major histocompatibility complex, class II, DQ beta 1)
- HNF4A (hepatocyte nuclear factor 4 alpha)
- HOXB3 (homeobox B3)
- HP (haptoglobin)
- IL2RB (interleukin 2 receptor subunit beta)
- INPP5B (inositol polyphosphate-5-phosphatase B)
- IRS4 (insulin receptor substrate 4)
- ITGA3 (integrin subunit alpha 3)
- KCNN1 (potassium calcium-activated channel subfamily N member 1)
- KDM8 (lysine demethylase 8 (putative))
- KRT16 (keratin 16)
- LDLRAD4 (low density lipoprotein receptor class A domain containing 4)
- LIMD1 (LIM domain containing 1)
- LIN7A (lin-7 cell polarity scaffold A)
- LRCH4 (leucine rich repeats and calponin homology domain containing 4)
- LRRC75B (leucine rich repeat containing 75B)
- LRRC8B (leucine rich repeat containing 8 VRAC subunit B)
- LTBP4 (latent transforming growth factor beta binding protein 4)
- MAFF (MAF bZIP transcription factor F)
- MAP3K1 (mitogen-activated protein kinase kinase kinase 1)
- MBNL2 (muscleblind like splicing regulator 2)
- MCOLN1 (mucolipin TRP cation channel 1)
- MST1R (macrophage stimulating 1 receptor)
- NAA80 (N-alpha-acetyltransferase 80, NatH catalytic subunit)
- NAB1 (NGFI-A binding protein 1)
- NDOR1 (NADPH dependent diflavin oxidoreductase 1)
- NR2F1 (nuclear receptor subfamily 2 group F member 1)
- OBSL1 (obscurin like cytoskeletal adaptor 1)
- ONECUT2 (one cut homeobox 2)
- OR2B6 (olfactory receptor family 2 subfamily B member 6)
- PER1 (period circadian regulator 1)
- PIN1P1 (peptidylprolyl cis/trans isomerase, NIMA-interacting 1 pseudogene 1)
- PLA2G3 (phospholipase A2 group III)
- PLCE1 (phospholipase C epsilon 1)
- PMS2P3 (PMS1 homolog 2, mismatch repair system component pseudogene 3)
- POMT2 (protein O-mannosyltransferase 2)
- PPP1R1A (protein phosphatase 1 regulatory inhibitor subunit 1A)
- PRKACA (protein kinase cAMP-activated catalytic subunit alpha)
- PRSS53 (serine protease 53)
- RAD52 (RAD52 DNA repair protein)
- RGL1 (ral guanine nucleotide dissociation stimulator like 1)
- RGS2 (regulator of G protein signaling 2)
- S100A9 (S100 calcium binding protein A9)
- SFI1 (SFI1 centrin binding protein)
- SLC66A1 (solute carrier family 66 member 1)
- SLC6A9 (solute carrier family 6 member 9)
- SNAPC5 (small nuclear RNA activating complex polypeptide 5)
- SPRR2B (small proline rich protein 2B)
- STAB2 (stabilin 2)
- STMN3 (stathmin 3)
- TAP2 (transporter 2, ATP binding cassette subfamily B member)
- TBX3 (T-box transcription factor 3)
- TBXT (T-box transcription factor T)
- TDRKH (tudor and KH domain containing)
- TMOD1 (tropomodulin 1)
- TMPRSS6 (transmembrane serine protease 6)
- TNKS (tankyrase)
- TNNI3 (troponin I3, cardiac type)
- TPP1 (tripeptidyl peptidase 1)
- TRIL (TLR4 interactor with leucine rich repeats)
- TRIM68 (tripartite motif containing 68)
- TTC38 (tetratricopeptide repeat domain 38)
- WDFY3 (WD repeat and FYVE domain containing 3)
- WIPF1 (WAS/WASL interacting protein family member 1)
- ZDHHC8BP (ZDHHC8B, pseudogene)
- ZNF589 (zinc finger protein 589)
- ZZEF1 (zinc finger ZZ-type and EF-hand domain containing 1)

Decreased expression (98):
- SPTBN2 (spectrin beta, non-erythrocytic 2)
- CLDN1 (claudin 1)
- TRIM36 (tripartite motif containing 36)
- PPP2R3B (protein phosphatase 2 regulatory subunit B''beta)
- DAGLA (diacylglycerol lipase alpha)
- MRPL41 (mitochondrial ribosomal protein L41)
- WDR91 (WD repeat domain 91)
- CYP4B1 (cytochrome P450 family 4 subfamily B member 1)
- MELTF (melanotransferrin)
- SULT4A1 (sulfotransferase family 4A member 1)
- LY6G6C (lymphocyte antigen 6 family member G6C)
- CDH10 (cadherin 10)
- SND1-IT1 (SND1 intronic transcript 1)
- KLC2 (kinesin light chain 2)
- ACTL8 (actin like 8)
- PLEKHO2 (pleckstrin homology domain containing O2)
- GPR27 (G protein-coupled receptor 27)
- DNAJC28 (DnaJ heat shock protein family (Hsp40) member C28)
- NIPAL2 (NIPA like domain containing 2)
- STIM1 (stromal interaction molecule 1)
- RPS4Y1 (ribosomal protein S4 Y-linked 1)
- ATF7 (activating transcription factor 7)
- TCP10L3 (t-complex 10 like 3 (pseudogene))
- DCBLD2 (discoidin, CUB and LCCL domain containing 2)
- PREX2 (phosphatidylinositol-3,4,5-trisphosphate dependent Rac exchange factor 2)
- GPR85 (G protein-coupled receptor 85)
- MYOZ3 (myozenin 3)
- SAMSN1 (SAM domain, SH3 domain and nuclear localization signals 1)
- USB1 (U6 snRNA biogenesis phosphodiesterase 1)
- SLC67A1-AS (SLC67A1 antisense RNA)
- SYNDIG1 (synapse differentiation inducing 1)
- OR12D2 (olfactory receptor family 12 subfamily D member 2)
- SEMA7A (semaphorin 7A (JohnMiltonHagen blood group))
- ZNF197 (zinc finger protein 197)
- HDAC11 (histone deacetylase 11)
- CHML (CHM like Rab escort protein)
- RNF122 (ring finger protein 122)
- GCNT2 (glucosaminyl (N-acetyl) transferase 2 (I blood group))
- ERN2 (endoplasmic reticulum to nucleus signaling 2)
- MTA2 (metastasis associated 1 family member 2)
- SYCP2 (synaptonemal complex protein 2)
- TM4SF5 (transmembrane 4 L six family member 5)
- TONSL (tonsoku like, DNA repair protein)
- CD82 (CD82 molecule)
- KCNN2 (potassium calcium-activated channel subfamily N member 2)
- MFSD6 (major facilitator superfamily domain containing 6)
- FBXL7 (F-box and leucine rich repeat protein 7)
- SERPINA5 (serpin family A member 5)
- ZNF573 (zinc finger protein 573)
- SCGB2A2 (secretoglobin family 2A member 2)
- THRB (thyroid hormone receptor beta)
- TSGA10 (testis specific 10)
- TRPV4 (transient receptor potential cation channel subfamily V member 4)
- MAP4K2 (mitogen-activated protein kinase kinase kinase kinase 2)
- CLCN2 (chloride voltage-gated channel 2)
- TMEM212 (transmembrane protein 212)
- ZIC3 (Zic family zinc finger 3)
- SKI (SKI proto-oncogene)
- GFI1 (growth factor independent 1 transcriptional repressor)
- DNMT3A (DNA methyltransferase 3 alpha)
- TOR4A (torsin family 4 member A)
- DNAH17 (dynein axonemal heavy chain 17)
- CACNA1H (calcium voltage-gated channel subunit alpha1 H)
- QPCT (glutaminyl-peptide cyclotransferase)
- PCDHGA10 (protocadherin gamma subfamily A, 10)
- ITIH2 (inter-alpha-trypsin inhibitor heavy chain 2)
- TMEM8B (transmembrane protein 8B)
- C8ORF60
- CNTN1 (contactin 1)
- ACADS (acyl-CoA dehydrogenase short chain)
- TMEM209 (transmembrane protein 209)
- APOBEC3C (apolipoprotein B mRNA editing enzyme catalytic subunit 3C)
- CDC42EP1 (CDC42 effector protein 1)
- ZIM2 (zinc finger imprinted 2)
- C8orf44 (chromosome 8 putative open reading frame 44)
- H2AC16 (H2A clustered histone 16)
- GPR68 (G protein-coupled receptor 68)
- SLIT2 (slit guidance ligand 2)
- PURG (purine rich element binding protein G)
- ARRB1 (arrestin beta 1)
- NDE1 (nudE neurodevelopment protein 1)
- CCDC85C (coiled-coil domain containing 85C)
- FOXN2 (forkhead box N2)
- KRT31 (keratin 31)
- C1orf105 (chromosome 1 open reading frame 105)
- CYP2B7P (cytochrome P450 family 2 subfamily B member 7, pseudogene)
- ADAP2 (ArfGAP with dual PH domains 2)
- HLA-DMB (major histocompatibility complex, class II, DM beta)
- CSTA (cystatin A)
- APBB3 (amyloid beta precursor protein binding family B member 3)
- ARC (activity regulated cytoskeleton associated protein)
- BMP10 (bone morphogenetic protein 10)
- EXD3 (exonuclease 3'-5' domain containing 3)
- RPL10L (ribosomal protein L10 like)
- ZNF205 (zinc finger protein 205)
- FSD1 (fibronectin type III and SPRY domain containing 1)
- GPR15 (G protein-coupled receptor 15)
- ZNF639 (zinc finger protein 639)

Gene set: lasalocid-3360
